MYC KD HUMAN GSE54872 CREEDSID GENE 1308 DOWN
Homo sapiens, ChEA3 benchmark signatures

Content: genes that go down after a single transcription factor is knocked out, knocked down or overexpressed (GEO study)

Genes (273):
LYZ, MT1JP, PHLDA1, GLP1R, GATM, NDP, MT1X, KRT2, NCEH1, ADTRP, RSPO3, NQO1, CXCL2, CYP24A1, KRT72, TRPM2, NMRAL2P, LINC01523, HACD4, IL33R, FAM227B, PDGFRB, SLCO2B1, TMEM106A, ERLN,
AIFM3, PCSK9, EDIL3, CLCA3P, PCDHB6, PSG5, ANXA2P3, MISP, OOEP, GCNT3, PLBD1, NUDT16L2P, OR11H12, LINC00612, SRD5A2, ITGB2, KLB, CEACAM6, EREG, GBP2, FOXL2, KCNA5, CH25H, NFE2, FBP1,
TGFBI, FAR2P1, SFTA3, ZIM2, STEAP1, TMEM45B, PLAU, LRRC37A11P, SLCO1B3, GJB6, G0S2, EGR4, UBD, PPM1L, RPS4Y2, COL8A2, DDX43, CHI3L2, GRIK4, PTPRO, TNS4, DENND2D, MS4A2, MT1A, MGLL,
PKD1L3, SEMA7A, GAL3ST1, PON3, ADAMTS15, OR5I1, TNFRSF17, FSHB, ANKRD45, SACK1A, TM4SF4, ARHGDIB, PPP1R3C, TM4SF19, PSMB8, GYG2, CLDN2, NT5E, DDX3Y, RPS4Y1, SERPINB4, LDLRAD1, ARSI, RIT2, ASIC5,
CSGALNACT1, ABCC3, CLIC3, TNFAIP2, SQOR, OR8D2, MT1E, LAD1, ZIC1, ECHDC3, GOLT1A, ZFP42, KRTAP3-3, SLC66A1LP, ARMCX1, SLC16A3, TTTY15, ABCA13, BIRC3, LINC00886, GSTA5, FAM53B-AS1, THEMIS2, ERVMER34-1, CP,
RNF175, MS4A12, MT1G, OGN, HJV, MYOF, OR2W3, MT1H, NANOG, GDA, MUC1, CST6, SMIM14, LINC00707, MFSD6L, DEFA4, NUP210L, AREG, AKR1E2, MT1B, MMP1, SLFN13, DIRAS3, DOCK10, CFB,
AGBL2, BRDT, GPR87, OR2V2, RNF212, KIF12, TTPA, S100A6, TLR2, TMEM156, LTB, UBQLNL, NNMT, GSTM4, BTG4, CXCL1, ZNF22, SLC17A8, PTGDR2, GUSBP5, BANK1, WFDC11, ZNF563, RNLS, C3,
TBC1D22A-AS1, LINC01410, MT1L, LGSN, POU2AF3, SERPINB9, BTN1A1, INMT, PHYHD1, ACOT4, TAS2R4, GASK1B, VN1R4, ATP2C2, EHMT1, PNLIPRP2, CD24, GALC, FPR2, USP9Y, TAS2R19, SPOCD1, CLRN3, PTGIS, MT2A,
DKK1, MBTPS2, HENMT1, NAT8, BTC, COMT, RHOD, OR13D1, TARID, CCL28, HVCN1, CDH3, MT1M, IL6, MALL, NFKBIA, MAOB, NSUN7, CT83, LHX3, ICAM1, DNAJA4, NLRP3, CTSF, BCHE,
TACSTD2, SLC17A6, KLF17, ZNF560, LINC00689, SFTA1P, LY6K, DGKG, TDRD1, ZNF818P, MYF5, ANGPTL4, CLEC18A, TRAF3IP3, RBKS, MGST1, CGAS, PHF24, EID3, MAGEA10, MEST, LOXL2, LCN6, SCEL, LMO3,
SPNS1, OR7A10, KLRF1, CUTALP, SNHG14, PLEK2, MARCHF4, MYF6, TNFSF14, CTHRC1, CHST6, TM4SF1, AXL, PLEKHS1, ADSS1, STK32B, SLC25A18, IGHV3-48, KYNU, LINC01186, TGM2, HRH1, EDN2
